# BRD-K71303366_-666_HT29_6.0_h_10.0_um

Organism: Homo sapiens
Source: Harmonizome dataset LINCS L1000 CMAP Signatures of Differentially Expressed Genes for Small Molecules
Set type: small molecule perturbation
Association: gene-small molecule associations by differential expression of gene following small molecule perturbation
Measurement: gene expression by L1000 assay

Increased expression (30):
1060P11.3, ABCG2, ACOT9, ACOX2, ANXA1, ANXA2P2, ARHGEF2, CALR, CHN1, CYP51A1, DHRS3, EMP1, FADS1, HMGCS1, IDI1, IGKC, INSIG1, KCNN4, LDLR, LGALS1, LMO3, MSMO1, NUPR1, ODC1, PHLDA2,
RNASE4, RPL38, SCD, SQLE, VIM

Decreased expression (10):
AUTS2, CENPN, CA2, DLK1, SERPINA1, TFPI2, GRB14, CCND2, GATA2, CPB1
